CRCGN011_HEPG2_24H:I02
Homo sapiens, Harmonizome dataset Carcinogenome Chemical Perturbation Carcinogenicity Signatures

methapyrilene 10.41 um perturbation at 24 h in HEPG2 (Carcinogenome)

Set type: small molecule perturbation
Association: gene-small molecule perturbation associations by differential expression of gene following small molecule perturbation
Measurement: gene expression by L1000 assay

Increased expression (77):
E2F2 LCN2 PLS1 CLPX CSK EPHB2 NUDT9 ADRB2 ADGRE5 INPP4B UBQLN2 HOXA10 MOK MAP7 LOC122526780 GPER1 CHMP6 ADAT1 FASTKD5 CTSL SSBP2 HLA-DRA MAST2 NMU OTUB2
IKZF1 HMGA2 GPATCH8 MAP3K4 PIH1D1 CEMIP2 CHN1 ANGPT4 FUT6 CAAP1 KCNQ1 ZNHIT2 NFATC4 CYCS CDX1 SLCO1B3 BICRAL FGFBP1 TEX28 CD33 SHH ZNF589 F5 TMPRSS6 INTS14
GJA3 HMGCR POC1B-GALNT4 PMM2 PRB2 MEF2B WNT7A ATOH1 CCL24 CCNA1 SCRT1 SLC22A2 WARS2 GPR27 KLHL9 PEX2 HOXA11 ZNF280D RCVRN MCM3 CSDC2 PRAMEF10 PIK3R4 FOXL2 PPME1
ETS1 CRIPTO3

Decreased expression (57):
- KDM3A (lysine demethylase 3A)
- TARBP1 (tRNA guanosine 2 -O-methyltransferase TARBP1)
- MRPS2 (mitochondrial ribosomal protein S2)
- ARID5B (AT-rich interaction domain 5B)
- ADI1 (acireductone dioxygenase 1)
- DNAJA3 (DnaJ heat shock protein family (Hsp40) member A3)
- LDHD (lactate dehydrogenase D)
- IARS2 (isoleucyl-tRNA synthetase 2, mitochondrial)
- ST6GALNAC2 (ST6 N-acetylgalactosaminide alpha-2,6-sialyltransferase 2)
- RHEB (Ras homolog, mTORC1 binding)
- CHMP4B (charged multivesicular body protein 4B)
- YTHDF1 (YTH N6-methyladenosine RNA binding protein F1)
- GNA11 (G protein subunit alpha 11)
- HMG20B (high mobility group 20B)
- GNAS (GNAS complex locus)
- FIS1 (fission, mitochondrial 1)
- MAPK13 (mitogen-activated protein kinase 13)
- GRWD1 (glutamate rich WD repeat containing 1)
- PKIG (cAMP-dependent protein kinase inhibitor gamma)
- ZNF274 (zinc finger protein 274)
- LRRC41 (leucine rich repeat containing 41)
- SCML1 (Scm polycomb group protein like 1)
- NELFB (negative elongation factor complex member B)
- RGS2 (regulator of G protein signaling 2)
- FASTK (Fas activated serine/threonine kinase)
- MGST3 (microsomal glutathione S-transferase 3)
- STX4 (syntaxin 4)
- P2RX4 (purinergic receptor P2X 4)
- GPX4 (glutathione peroxidase 4)
- DSN1 (DSN1 component of MIS12 kinetochore complex)
- SRI (sorcin)
- AGAP4 (ArfGAP with GTPase domain, ankyrin repeat and PH domain 4)
- PILRB (paired immunoglobin like type 2 receptor beta)
- PDCD5 (programmed cell death 5)
- AZGP1 (alpha-2-glycoprotein 1, zinc-binding)
- TRADD (TNFRSF1A associated via death domain)
- ABHD17A (abhydrolase domain containing 17A, depalmitoylase)
- CHEK1 (checkpoint kinase 1)
- ATP6V1F (ATPase H+ transporting V1 subunit F)
- DENND5A (DENN domain containing 5A)
- COBL (cordon-bleu WH2 repeat protein)
- CD207 (CD207 molecule)
- POLR3D (RNA polymerase III subunit D)
- SMYD5 (SMYD family member 5)
- NRIP1 (nuclear receptor interacting protein 1)
- ALDH9A1 (aldehyde dehydrogenase 9 family member A1)
- MADD (MAP kinase activating death domain)
- RPS5 (ribosomal protein S5)
- PLEKHJ1 (pleckstrin homology domain containing J1)
- ZNF646 (zinc finger protein 646)
- HEY1 (hes related family bHLH transcription factor with YRPW motif 1)
- GTPBP2 (GTP binding protein 2)
- TUFM (Tu translation elongation factor, mitochondrial)
- PPIF (peptidylprolyl isomerase F)
- SELENOW (selenoprotein W)
- RNF13 (ring finger protein 13)
- THOP1 (thimet oligopeptidase 1)
